Perturbed factor: KAT2B (DataSet_02_184)
Species: Homo sapiens
Database: KnockTF
Method: differential expression after knockdown or knockout of a transcription factor or cofactor; direction is not given

Most changed genes, in the source's order (500):
ADAMTS16, LAIR1, SNORA8, IRF4, PLEKHG3, AOX1, SATB1, LRFN5, GRIA2, IGSF22, SYNE1, HOMER2, PRAM1, CAMK2B, LDB2, NPY1R, MCF2L, APCDD1L, CNGA1, ABLIM1, JAML, GAS7, AFF3, ENPP6, MIP,
SLC5A12, MBP, TPRXL, DNAH11, KRT17, PHOSPHO1, ZC3H12D, ARSI, KLF12, CAMK2D, SLC4A8, ADARB2, STON1-GTF2A1L, FLVCR2, RNU11, SLC1A2, CDK15, CDHR4, SLC2A9, LRP2, GAGE12J, SCARA5, VCAN, TECTA, ZFP28,
PSD3, CTRC, PCDHGC3, PAPPA2, HPGDS, SNORA71C, CALY, ST6GALNAC3, POPDC2, TREM1, DNAI1, DNAH6, ZNF385D, MGAT5B, SEPTIN4, ANO1, A1CF, ATP2C2, PDE1C, CNTNAP4, MOBP, FGF7, ENTREP2, SOX4, GFPT2,
TNC, DCDC2, PIWIL3, SLC6A13, FGD2, SEMA5B, PPP1R3A, LRATD2, TRIM29, LAMB4, MYOT, IYD, SYT1, SLC45A2, SLC13A5, ENDOU, FAM169A, LINC02393, PCNX2, NRXN2, F3, PDK4, MYO10, DOCK5, ADAMTS20,
HMGA2, REPS2, RBMXL2, TTC9B, CYP26C1, LOX, VNN2, HAL, ANKRD20A4P, LMOD2, TNFSF12-TNFSF13, NCAN, FBXO16, MTNR1A, SYCE1, OLFM3, LMOD3, NPNT, LINC02145, FRY, FZD3, FITM1, MYOM2, ETNK2, TIGIT,
ADAMTS13, ESPNL, PDGFRB, KCNK6, UNC80, NHERF4, GRAMD2A, SLC30A2, PTK6, TPO, OR13H1, FAM43B, GRAMD1B, TMEM163, BCO2, CHN2, NLRP10, SLC7A4, USP43, TDO2, LOC100130950, DLGAP3, SGK2, PDZD9, GRID2,
IFIT5, ACTA1, SMAD9, INMT-MINDY4, RSPH10B2, USP50, CHI3L2, MACROH2A2, ASB5, EFCAB5, FRMD4B, MGAM, EPHB2, GDF9, NGEF, RUNX1T1, COL5A3, NKAIN1, TMEM59L, CRISPLD1, CHRM3, ADCY8, PRAP1, CLVS1, GPC6,
BRDT, RPA4, ATP1A4, ANKRD53, NTN3, DND1, ADCY5, PCP4L1, VSNL1, MPZL2, MUC5B, RNF113B, SEC14L2, PRR5L, DDAH1, STK32A, KLHL10, PKHD1L1, C12orf75, TMEM200B, C2orf72, ARK2C, SEC16B, TMPRSS11D, PALLD,
HES2, RFPL1, ARHGEF4, SLC22A14, COLQ, MSI1, HLA-L, PLEKHB1, HEG1, ABCB1, SLC6A4, H2BC14, SLC22A17, KLRK1, FHIP1A, RASGEF1C, KLHL25, NKD2, TIPE3, ZFP42, SLC4A4, B3GNT3, SLX1B, SGCE, MAGED4B,
SECTM1, VSIG4, CALML6, FFAR2, PCDHGB4, RETREG1, PARP15, CALR3, CES1P1, PRR15L, BCHE, SPATA6, SCN5A, ANKAR, PHEX, HGFAC, BICC1, ABRA, COL17A1, KCNE4, PKHD1, SYNPO2, HHIPL1, ZSCAN5B, TEDDM1,
KCNA7, DSEL, CFAP65, KIRREL1, POU5F1P4, TMEM63C, MYH6, TSPO2, NKG7, NRXN3, ABCC13, EYS, GALNT14, ZNF556, CAMK2N2, NCF1B, IL17REL, SRGAP3, BIRC7, CHRNE, ZNF568, IDO2, IL2RA, HR, OXCT2,
TEKTIP1, DISP2, SYCE1L, MEST, ITK, SERPINB2, EPO, HTRA1, RBFOX3, DACT1, MYRIP, TRAF3IP3, GPR19, DGKI, MAGEA10, CHRNB2, TBC1D16, SLC67A1-AS, NINL, CTNNA2, GCNT1, LGALS4, LOC100132215, ARAP2, LFNG,
PCSK5, FGF1, CAGE1, ELAVL3, CORT, ST3GAL6, EBF4, CEBPE, LCN12, PLN, PCDHGA11, SOX10, KCND3, SYNPO, KCNH8, IGFALS, ATP8A1, SYPL2, TSHZ2, CDK18, SLC49A3, LENG9, CACNA1C, IL1B, TANC1,
EML1, RASAL1, PKD1L2, SPON1, OCLN, FPGT-TNNI3K, GNG4, COPZ2, SERPIND1, CBLIF, NRG2, CD72, ACTA2, TCL1A, ZMYND15, VRTN, LYPD5, THBS4, TFPI2, MAGEA5P, MYO1H, KNDC1, CARMIL3, DNAH17, HOXC10,
FAM174B, PNLDC1, NIBAN3, TMIE, HTR1D, LOC100129138, CLDN6, TPH2, C19orf33, FRMD1, RAB25, CD300C, PDE6B, CD200R1, RAET1K, SCN4B, RPL13AP20, TMC4, MZB1, PLEKHG6, SAXO5, SSX4B, CGB2, CEACAM1, IFIT1,
SLC25A34, C5orf47, CRIM1, SHANK2, LCNL1, FRMD6, RSPH10B, PRKN, NCF2, C22orf15, PHYHD1, TMPRSS5, PLEK, IMMP1L, MYO1A, KLK8, FSTL5, TNFRSF6B, SEMA3C, SLC16A8, BIK, MCHR1, FRAS1, SYT14, IL17RD,
TCHH, SCN3B, C7orf33, HAP1, CD34, PGPEP1L, ZNF469, WNT16, SLC9A7, LMCD1, JPH4, GATA3, KMO, OMD, NHSL1, FAM153A, FANK1, RASGRF1, OSM, VIPR1, FOXJ1, TMTC1, DUOX2, ITPKB, CDH22,
TIAM1, CDYL2, CLDN22, RNASE10, IGFL4, PAPOLB, NPY6RP, PAG1, WFS1, ADHFE1, ADCY1, CA3, SSH3, C1QTNF9B, XAGE5, TSPAN18, SPAG17, HPCA, LHB, FCER1G, RORA, H2BC3, HSPA12A, STPG4, CGN,
ZNF880, OR8G1, DSG1, GPR179, C1orf21, SYT15, PRR25, KLK7, LOC653712, SLC4A11, GNLY, TRIM36, SNORA84, GBP3, DCN, PLPP1, BACE2, PI15, MUSTN1, RPL21P28, OR2T8, ATP10D, SPMIP5, GABRR2, LRRTM2,
HDAC9, CASP4, TFCP2L1, SPAG8, HPD, ACTL6B, EN2, FZD6, GRIN1, TRARG1, ZSCAN16, TMEM229B, ZFP57, SVIL, ELOVL3, EDA2R, LIAT1, CDH23, LAMA4, ESRP1, ZNF516, NDRG4, DNAH7, PFN2, FGF21
